Organism: Homo sapiens
Source: Harmonizome dataset Carcinogenome Chemical Perturbation Carcinogenicity Signatures
Set type: small molecule perturbation
Association: gene-small molecule perturbation associations by differential expression of gene following small molecule perturbation
Measurement: gene expression by L1000 assay

Increased expression (29):
- P4HTM (prolyl 4-hydroxylase, transmembrane)
- ABCC5 (ATP binding cassette subfamily C member 5)
- MSRA (methionine sulfoxide reductase A)
- DYNLT3 (dynein light chain Tctex-type 3)
- CARMIL1 (capping protein regulator and myosin 1 linker 1)
- LYN (LYN proto-oncogene, Src family tyrosine kinase)
- CXCR4 (C-X-C motif chemokine receptor 4)
- CHMP6 (charged multivesicular body protein 6)
- MAP7 (microtubule associated protein 7)
- LAGE3 (L antigen family member 3)
- CCNF (cyclin F)
- LOXL1 (lysyl oxidase like 1)
- BACE2 (beta-secretase 2)
- DIPK1A (divergent protein kinase domain 1A)
- TBPL1 (TATA-box binding protein like 1)
- PTGS2 (prostaglandin-endoperoxide synthase 2)
- MYLK (myosin light chain kinase)
- STK10 (serine/threonine kinase 10)
- TXNL4B (thioredoxin like 4B)
- SATB1 (SATB homeobox 1)
- BCL2 (BCL2 apoptosis regulator)
- AMDHD2 (amidohydrolase domain containing 2)
- TATDN2 (TatD DNase domain containing 2)
- EPHB2 (EPH receptor B2)
- ADH5 (alcohol dehydrogenase 5 (class III), chi polypeptide)
- DYRK3 (dual specificity tyrosine phosphorylation regulated kinase 3)
- BAMBI (BMP and activin membrane bound inhibitor)
- XPNPEP1 (X-prolyl aminopeptidase 1)
- BIRC2 (baculoviral IAP repeat containing 2)

Decreased expression (25):
- PCNA (proliferating cell nuclear antigen)
- TRIB3 (tribbles pseudokinase 3)
- TLR4 (toll like receptor 4)
- TM9SF2 (transmembrane 9 superfamily member 2)
- MAP4K4 (mitogen-activated protein kinase kinase kinase kinase 4)
- PKIG (cAMP-dependent protein kinase inhibitor gamma)
- CPNE3 (copine 3)
- OXA1L (OXA1L mitochondrial inner membrane insertase)
- LOC124907782 (dual specificity protein phosphatase 22)
- EGF (epidermal growth factor)
- ZMIZ1 (zinc finger MIZ-type containing 1)
- LGMN (legumain)
- CDC25B (cell division cycle 25B)
- ERC2 (ELKS/RAB6-interacting/CAST family member 2)
- ZW10 (zw10 kinetochore protein)
- PRPF4 (pre-mRNA splicing tri-snRNP complex factor PRPF4)
- TSTD2 (thiosulfate sulfurtransferase like domain containing 2)
- LDHD (lactate dehydrogenase D)
- CHST1 (carbohydrate sulfotransferase 1)
- CCNB2 (cyclin B2)
- ACAA1 (acetyl-CoA acyltransferase 1)
- DHRS7 (dehydrogenase/reductase 7)
- FAIM (Fas apoptotic inhibitory molecule)
- SESN1 (sestrin 1)
- STEAP3 (STEAP3 metalloreductase)

Gene set: CRCGN009_HEPG2_24H:I12
(3r,4r,5r,13ar,13br)-4,5-dihydroxy-3,4,5-trimethyl-4,5,8,10,12,13,13a,13b-octahydro-2h-[1,6]dioxacycloundecino[2,3,4-gh]pyrrolizine-2,6(3h)-dione 0.66 um perturbation at 24 h in HEPG2 (Carcinogenome)
